Organism: Homo sapiens
Source: Enrichr library LINCS L1000 Chem Pert
Set type: genes differentially expressed after treatment with a drug or compound
Resource: https://clue.io/

Up-regulated or higher (54):
- TRIM2 (tripartite motif containing 2)
- CDKN1C (cyclin dependent kinase inhibitor 1C)
- ACKR3 (atypical chemokine receptor 3)
- SNAP25 (synaptosome associated protein 25)
- PTGER4 (prostaglandin E receptor 4)
- DHRS9 (dehydrogenase/reductase 9)
- MEF2C (myocyte enhancer factor 2C)
- TCN1 (transcobalamin 1)
- HES1 (hes family bHLH transcription factor 1)
- PTN (pleiotrophin)
- TFF1 (trefoil factor 1)
- SYNJ2 (synaptojanin 2)
- PIP (prolactin induced protein)
- TFF3 (trefoil factor 3)
- ELF3 (E74 like ETS transcription factor 3)
- GSTM3 (glutathione S-transferase mu 3)
- CCND2 (cyclin D2)
- CAMK2N1 (calcium/calmodulin dependent protein kinase II inhibitor 1)
- TMPRSS4 (transmembrane serine protease 4)
- HLA-E (major histocompatibility complex, class I, E)
- C6orf62 (chromosome 6 open reading frame 62)
- CYTL1 (cytokine like 1)
- NR3C2 (nuclear receptor subfamily 3 group C member 2)
- KIT (KIT proto-oncogene, receptor tyrosine kinase)
- IDH1 (isocitrate dehydrogenase (NADP(+)) 1)
- SCNN1A (sodium channel epithelial 1 subunit alpha)
- HBP1 (HMG-box transcription factor 1)
- NEBL (nebulette)
- RTN2 (reticulon 2)
- ERBB3 (erb-b2 receptor tyrosine kinase 3)
- EPHB2 (EPH receptor B2)
- PLAGL1 (PLAG1 like zinc finger 1)
- NEFL (neurofilament light chain)
- MAF (MAF bZIP transcription factor)
- TPP1 (tripeptidyl peptidase 1)
- MXRA5 (matrix remodeling associated 5)
- MUC5B (mucin 5B, oligomeric mucus/gel-forming)
- UCP2 (uncoupling protein 2)
- ATXN1 (ataxin 1)
- MUC1 (mucin 1, cell surface associated)
- NTRK2 (neurotrophic receptor tyrosine kinase 2)
- OXTR (oxytocin receptor)
- GDF15 (growth differentiation factor 15)
- FABP4 (fatty acid binding protein 4)
- WFDC2 (WAP four-disulfide core domain 2)
- TSC22D3 (TSC22 domain family member 3)
- GALNT12 (polypeptide N-acetylgalactosaminyltransferase 12)
- BCAS1 (brain enriched myelin associated protein 1)
- PRKACB (protein kinase cAMP-activated catalytic subunit beta)
- S100P (S100 calcium binding protein P)
- KAT6B (lysine acetyltransferase 6B)
- CD55 (CD55 molecule (Cromer blood group))
- PPARD (peroxisome proliferator activated receptor delta)
- CD36 (CD36 molecule (CD36 blood group))

Down-regulated or lower (44):
- AURKA (aurora kinase A)
- BIRC5 (baculoviral IAP repeat containing 5)
- BTG3 (BTG anti-proliferation factor 3)
- CCNA2 (cyclin A2)
- CCNF (cyclin F)
- CDC6 (cell division cycle 6)
- CDKN3 (cyclin dependent kinase inhibitor 3)
- CENPA (centromere protein A)
- CHN1 (chimerin 1)
- CKLF (chemokine like factor)
- CKS2 (CDC28 protein kinase regulatory subunit 2)
- CORO1A (coronin 1A)
- CSRP2 (cysteine and glycine rich protein 2)
- CXCL11 (C-X-C motif chemokine ligand 11)
- CXCL9 (C-X-C motif chemokine ligand 9)
- CYCS (cytochrome c, somatic)
- DEPDC1 (DEP domain containing 1)
- DLGAP5 (DLG associated protein 5)
- E2F2 (E2F transcription factor 2)
- FEN1 (flap structure-specific endonuclease 1)
- GTSE1 (G2 and S-phase expressed 1)
- HSPA1A (heat shock protein family A (Hsp70) member 1A)
- IL1R2 (interleukin 1 receptor type 2)
- KPNA2 (karyopherin subunit alpha 2)
- MCM10 (minichromosome maintenance 10 replication initiation factor)
- MELK (maternal embryonic leucine zipper kinase)
- MYBL2 (MYB proto-oncogene like 2)
- NCAPG (non-SMC condensin I complex subunit G)
- NOP16 (NOP16 nucleolar protein)
- NPTX2 (neuronal pentraxin 2)
- PBK (PDZ binding kinase)
- PLK1 (polo like kinase 1)
- PTTG1 (PTTG1 regulator of sister chromatid separation, securin)
- RRM2 (ribonucleotide reductase regulatory subunit M2)
- SLC5A6 (solute carrier family 5 member 6)
- TACC3 (transforming acidic coiled-coil containing protein 3)
- TRIP13 (thyroid hormone receptor interactor 13)
- TUBB2A (tubulin beta 2A class IIa)
- TUBB4B (tubulin beta 4B class IVb)
- TUBG1 (tubulin gamma 1)
- UBE2C (ubiquitin conjugating enzyme E2 C)
- UBE2S (ubiquitin conjugating enzyme E2 S)
- XIST (X inactive specific transcript)
- YKT6 (YKT6 vesicular SNARE protein)

Gene set: LJP006 SKBR3 24H-lapatinib-0.12
